# Afatinib_NCI-H23

Organism: Homo sapiens
Source: Harmonizome dataset Tahoe Therapeutics Tahoe 100M Perturbation Atlas
Set type: drug perturbation
Association: gene-drug perturbation associations by differential expression of gene following drug perturbation
Measurement: gene expression by RNA-seq

Afatinib perturbation in NCI-H23 cell line (Tahoe Therapeutics)

Increased expression (100):
AKAP12, TXNRD1, KTN1, EIF2AK2, SEMA3C, TPI1, GRAMD1B, RPS6, PABPC1, ERRFI1, STAT3, IFI6, RNF145, RPS2, FTH1, ADAR, ATP1B3, GAPDH, LATS2, BASP1, MT2A, DENND5B, PFN1, BMP5, RPS27,
RPS12, STAT1, SNAP25, PDE10A, PARP14, HSP90AA1, LOC102724023, RPL36A, EEF1A1, ATP11A, PNN, RPS19, RPL37, RTN4, MKI67, RPS21, FTL, B2M, SRRM2, PTMS, NFE2L2, HNRNPA1, SLC2A3, HSPD1, PPIG,
PDE4B, RPS17, HLA-B, SRSF11, RPS8, MBNL2, FOXP1, PNPT1, RPS14, HSPA8, LRP1B, LUC7L3, TFDP2, ADARB2, ARID1A, RPS7, MED13L, ZFP36L1, OAS3, CENPF, SINHCAF, SIN3A, HDGF, TAPBP, SSH2,
KPNA4, PSMA7, RPS10, MAP7, MACROD2, REL, GNAS, SFTPA2, CCDC88A, EIF5B, YWHAZ, RPS26, GPX4, RPL37A, BNIP3, DSPP, AXL, PA2G4, RPL11, RPLP2, KMT2E, RASSF8, COL5A2, VIM, PGAM4

Decreased expression (100):
MCL1, HSPA5, HNRNPA2B1, HSP90B1, ITPR2, UBC, RAD51B, ZCCHC7, AFF3, KCNMA1, SHANK2, NABP1, AGAP1, INTS6, MTHFD1L, TFPI2, ITGB1, AEBP2, USP34, NF1, HMGA2, LRPPRC, ERO1A, TAS2R14, GFPT1,
FMNL2, EGR1, COPA, THSD4, ATXN1, CSDE1, DDX5, WNT2B, MACF1, MDGA2, TANC2, PRELID2, RAB7A, RYR3, IMMP2L, SPDYA, PTPRN2, DENND1A, BIRC6, GNAI3, CANX, HNRNPC, RAB1A, POLR2A, MCTP1,
EIF4A1, AHNAK, PDIA4, CAMTA1, PPP6R3, NEK10, UBR5, PDLIM5, P4HB, PPP1R10, GPATCH2L, EGFR, PRH1, GBE1, ACTN1, SUPT3H, CNOT1, PDIA6, RPL23, ZNF217, SRP72, RPS27A, TAOK1, CALU, VCL,
AP3B1, FMN1, SND1, TMEM263, GNB1, HDLBP, MYL12A, SLC4A7, ACTR3, ASAP1, PDIA3, MON2, SETX, CAP1, MKLN1, PRKCE, PTK2, NBAS, CALR, TRIP12, SFPQ, DDIT3, CDK12, BLTP2, SAMD4A
